Gene set: CPC006 RMGI 6H-bjm-ctd2-9-10.0
Species: Homo sapiens
Database: Enrichr library LINCS L1000 Chem Pert
Set type: genes differentially expressed after treatment with a drug or compound
Resource: https://clue.io/

Up-regulated or higher (91):
- AAK1 (AP2 associated kinase 1)
- AAMDC (adipogenesis associated Mth938 domain containing)
- ABHD5 (abhydrolase domain containing 5, lysophosphatidic acid acyltransferase)
- ADA (adenosine deaminase)
- ADH5 (alcohol dehydrogenase 5 (class III), chi polypeptide)
- AGO2 (argonaute RISC catalytic component 2)
- AMACR (alpha-methylacyl-CoA racemase)
- AMDHD2 (amidohydrolase domain containing 2)
- APOE (apolipoprotein E)
- AQP1 (aquaporin 1 (Colton blood group))
- ARHGAP35 (Rho GTPase activating protein 35)
- ARID3B (AT-rich interaction domain 3B)
- ARID5B (AT-rich interaction domain 5B)
- ATF7IP (activating transcription factor 7 interacting protein)
- ATP1A1 (ATPase Na+/K+ transporting subunit alpha 1)
- AURKA (aurora kinase A)
- BHLHE40 (basic helix-loop-helix family member e40)
- BMP7 (bone morphogenetic protein 7)
- C5 (complement C5)
- CACNA1D (calcium voltage-gated channel subunit alpha1 D)
- CASP10 (caspase 10)
- CASP6 (caspase 6)
- CAST (calpastatin)
- CCL25 (C-C motif chemokine ligand 25)
- CCNA2 (cyclin A2)
- CD6 (CD6 molecule)
- CLDN7 (claudin 7)
- CMPK1 (cytidine/uridine monophosphate kinase 1)
- CNOT3 (CCR4-NOT transcription complex subunit 3)
- CNOT8 (CCR4-NOT transcription complex subunit 8)
- COL6A1 (collagen type VI alpha 1 chain)
- COQ8A (coenzyme Q8A)
- CPNE3 (copine 3)
- CRTC1 (CREB regulated transcription coactivator 1)
- CRTC3 (CREB regulated transcription coactivator 3)
- CYP2A6 (cytochrome P450 family 2 subfamily A member 6)
- CYP2R1 (cytochrome P450 family 2 subfamily R member 1)
- DDB2 (damage specific DNA binding protein 2)
- DERA (deoxyribose-phosphate aldolase)
- DHRS12 (dehydrogenase/reductase 12)
- DHX38 (DEAH-box helicase 38)
- DNAAF2 (dynein axonemal assembly factor 2)
- DNAH3 (dynein axonemal heavy chain 3)
- DNAJC15 (DnaJ heat shock protein family (Hsp40) member C15)
- DNTTIP2 (deoxynucleotidyltransferase terminal interacting protein 2)
- EDA (ectodysplasin A)
- EDNRB (endothelin receptor type B)
- EIF4B (eukaryotic translation initiation factor 4B)
- EMC7 (ER membrane protein complex subunit 7)
- EN1 (engrailed homeobox 1)
- EPHX2 (epoxide hydrolase 2)
- ERG (ETS transcription factor ERG)
- ESR1 (estrogen receptor 1)
- FAM120A (family with sequence similarity 120 member A)
- FBXL12 (F-box and leucine rich repeat protein 12)
- GBP2 (guanylate binding protein 2)
- GHRHR (growth hormone releasing hormone receptor)
- GPR107 (G protein-coupled receptor 107)
- HADHA (hydroxyacyl-CoA dehydrogenase trifunctional multienzyme complex subunit alpha)
- HCG4B (HLA complex group 4B)
- HDC (histidine decarboxylase)
- IDH2 (isocitrate dehydrogenase (NADP(+)) 2)
- IER3 (immediate early response 3)
- IFI44L (interferon induced protein 44 like)
- JPT2 (Jupiter microtubule associated homolog 2)
- KIF5C (kinesin family member 5C)
- LEPR (leptin receptor)
- LMF2 (lipase maturation factor 2)
- LRPAP1 (LDL receptor related protein associated protein 1)
- MNAT1 (MNAT1 component of CDK activating kinase)
- NR1I2 (nuclear receptor subfamily 1 group I member 2)
- PHKB (phosphorylase kinase regulatory subunit beta)
- PKP3 (plakophilin 3)
- PLXND1 (plexin D1)
- POLD4 (DNA polymerase delta 4, accessory subunit)
- PWP1 (PWP1 homolog, endonuclein)
- RAB11FIP2 (RAB11 family interacting protein 2)
- RMC1 (regulator of MON1-CCZ1)
- RRP1B (ribosomal RNA processing 1B)
- SPR (sepiapterin reductase)
- STX1A (syntaxin 1A)
- TIMELESS (timeless circadian regulator)
- TLCD3A (TLC domain containing 3A)
- UBE2C (ubiquitin conjugating enzyme E2 C)
- UBQLN2 (ubiquilin 2)
- ZNF148 (zinc finger protein 148)
- ZNF783 (zinc finger protein 783)
- ZNHIT2 (zinc finger HIT-type containing 2)
- ZNHIT6 (zinc finger HIT-type containing 6)
- ZP2 (zona pellucida glycoprotein 2)
- ZPBP (zona pellucida binding protein)

Down-regulated or lower (43):
- ADCY9 (adenylate cyclase 9)
- ADRA1A (adrenoceptor alpha 1A)
- ANKRD12 (ankyrin repeat domain 12)
- APOA1 (apolipoprotein A1)
- ARL4D (ARF like GTPase 4D)
- B4GALT4 (beta-1,4-galactosyltransferase 4)
- CADM4 (cell adhesion molecule 4)
- CCL19 (C-C motif chemokine ligand 19)
- CD81 (CD81 molecule)
- CHRNG (cholinergic receptor nicotinic gamma subunit)
- CLN5 (CLN5 lysosomal BMP synthase)
- CNOT4 (CCR4-NOT transcription complex subunit 4)
- CPNE6 (copine 6)
- CRYBB1 (crystallin beta B1)
- CTSE (cathepsin E)
- CTTN (cortactin)
- CXCR5 (C-X-C motif chemokine receptor 5)
- DLEC1 (DLEC1 cilia and flagella associated protein)
- DYRK1B (dual specificity tyrosine phosphorylation regulated kinase 1B)
- ECPAS (Ecm29 proteasome adaptor and scaffold)
- EIF2B3 (eukaryotic translation initiation factor 2B subunit gamma)
- FAM53B (family with sequence similarity 53 member B)
- FERMT2 (FERM domain containing kindlin 2)
- FKBP4 (FKBP prolyl isomerase 4)
- HEATR1 (HEAT repeat containing 1)
- IL16 (interleukin 16)
- ITGA6 (integrin subunit alpha 6)
- KCNMA1 (potassium calcium-activated channel subfamily M alpha 1)
- LAMP5 (lysosome associated membrane protein 5)
- MPZL1 (myelin protein zero like 1)
- NPAS1 (neuronal PAS domain protein 1)
- NQO2 (N-ribosyldihydronicotinamide:quinone dehydrogenase 2)
- NRIP3 (nuclear receptor interacting protein 3)
- NRTN (neurturin)
- OSBPL1A (oxysterol binding protein like 1A)
- P2RY14 (purinergic receptor P2Y14)
- P2RY2 (purinergic receptor P2Y2)
- PNLIPRP2 (pancreatic lipase related protein 2 (gene/pseudogene))
- PRY (PTPN13 like Y-linked)
- RBCK1 (RANBP2-type and C3HC4-type zinc finger containing 1)
- STAT5B (signal transducer and activator of transcription 5B)
- TCF12 (transcription factor 12)
- TMEM109 (transmembrane protein 109)
